Gene set: HD Markers In Human Caudate Nucleus (HG-U133A) E-AFMX-6
Species: Homo sapiens
Database: Enrichr library HDSigDB Human 2021
Study: E-AFMX-6
Set type: gene signatures collected for Huntington's disease research
Resource: https://www.hdinhd.org/

Genes (491):
ADAM23, FRMD6, MAP7D2, RFTN2, ITGB8, ITPKB, FRMPD4, GLIS3, EFHB, GOPC, TRIM56, FAM107B, SLC14A1, KCNIP2, ARPC5L, SPATA18, GRIN2A, SVOP, SCAF11, COX7B, DGKI, ARHGAP20, CSRNP3, HS3ST5, RAB39B,
SUB1, BBX, CRISPLD1, STXBP5L, ANO6, GRIA2, BCL11B, PPARGC1B, DNAI4, GBP3, NFIA, ARGLU1, DLL1, ACSL6, OPRK1, IL17RA, F11R, KAT2B, PPP1R1B, KAT6A, OSBPL11, PRRT1, EPHX4, REPS2, DOCK5,
ACSS3, GFAP, ABLIM2, SCN4B, PARM1, GNB4, HIPK2, METTL9, DLX6, SYNE1, DIO2, PLXNA4, CSMD1, ANTXR2, BDH2, RAB23, AP1S2, SYTL5, GAREM1, KCNQ5, HOOK1, MAP4, ROBO2, ABRACL, EXOSC6,
ARPP21, LONRF2, KLHL24, SQSTM1, CAMK1D, RHOBTB3, YJEFN3, KLHL5, GNG7, PHACTR2, HSPD1, BEND6, RALGAPA2, HS6ST3, MACROD2, B4GALT6, CFAP70, SLC44A1, EPHB1, TENM2, CRACDL, IL6R, PDK4, OSBPL8, CPLX1,
PCDH7, MZT1, FIGN, SVIP, ARL6, FGF14, KSR2, EPHA4, FLT4, ZDHHC23, SOWAHC, UNC5A, TMEM132B, CDH8, PDE7B, AKAP12, TMEM200B, GPR137C, KCNA1, ENAH, FRAS1, GBP2, DGKE, FKBP5, STON2,
TRAPPC11, CNTNAP3C, RASD2, SOWAHA, GOLIM4, CACNA1E, SLC32A1, BMPR1B, RBFOX3, RERG, ITFG1, SYNDIG1L, JPH1, CARNMT1, NADK2, NRSN1, ADRB1, EPHA7, BMP2K, SGMS2, TRNP1, CIMAP1B, KIAA1549L, ARHGAP42, NFIB,
KIFC2, PDP1, EGR1, CPLX2, CHST5, ZMAT1, LRRC4C, IGFBPL1, UNC80, GABRB3, LHFPL3, RASSF8, DRC11, SEZ6, MKKS, LRRC7, PHYHD1, KRT222, SMOC2, RGS8, NFIX, ARHGEF26, CCDC88C, LIX1, IL17RD,
KCTD15, MEG3, SNRPN, BAG4, RASSF4, AGAP3, GABRD, ARRB1, TRAPPC6B, KIF5A, SLC25A23, GOLT1A, RNF150, CAPS2, TLNRD1, SYN2, NPHP3, NRXN3, ARHGEF7, B3GNT5, GRAMD2B, NCS1, PHF20L1, GAB1, SFRP2,
RFX4, NECAB1, DACH1, TGFB2, PRKAG2, HOMER1, CNTNAP3, CYP4X1, CACNA1B, PMP2, WIPF3, GPR158, TGFBR3, GUCY1A1, GSKIP, SCN8A, PITPNM3, VAT1L, MAP3K20, OMA1, TMEM196, TP53INP1, LTN1, RNF112, TDRD9,
CHST6, SLC35D3, ERBIN, HSPB8, SYTL4, GALNT15, PRKAA2, TCF4, RNF182, SMAD9, CFAP126, ADCY5, INPP4A, KCNMA1, MAP2, PLCXD2, SMAD5, BBS7, AKAP5, ERICH3, CACNB4, PACSIN1, SYNPO2, MAL2, CNTNAP3B,
LPP, LIFR, SGTB, CNKSR2, NETO1, CPNE5, VANGL2, ARHGAP5, SMAD1, COTL1, SPX, LRATD1, CHRM1, SLC35F3, DGKH, JCAD, FOXP2, CELF4, RGS7BP, NEAT1, PWWP2B, BCAT1, CYBRD1, SGIP1, FBXO16,
HACE1, HS3ST4, JPH4, DCLK1, PTGR2, CNIH4, EIF5A2, SORCS1, YPEL1, CFAP300, PRICKLE1, LRRTM1, SEZ6L2, RNF135, DOK6, NCEH1, ADCY1, RBFOX1, ATP2B2, AGAP2, HS6ST2, KCTD4, PCDH20, OCIAD2, KLF6,
ARHGAP32, PRMT8, DPP6, YAP1, GPR85, B3GNT2, B3GLCT, BRWD1, DACH2, ABI3BP, SHANK2, FDFT1, CP, POGK, SSBP2, STRIP2, LRP2, TRERF1, ARRDC3, ZNF385B, XKR4, C1QTNF4, DAAM1, SPHKAP, SOCS3,
PPP1R1A, MSI2, GLT1D1, IKZF2, GABRA4, TMCC3, LATS2, DDR2, NEGR1, ARHGAP26, ABHD12B, FOXP1, B3GALNT1, SYNPR, RNF19A, PPP4R2, KLHL29, ANKRD44, UBE2QL1, ARRDC4, FBXL16, DNALI1, GABRB2, ITPRIPL2, CTXN1,
NPAS3, AFF3, MARCHF4, KLHL13, SLC7A2, SNURF, CFAP43, MPP7, FAM81B, CELF5, MS4A7, CD36, PRRX1, SYT4, GPR155, CALN1, PRKCG, DTX3L, PTPN5, RELL1, PIANP, SLC16A9, SCN2A, GABRG1, PKIA,
DTNA, ETNK1, PAPLN, OLA1, DNAH5, TANC2, RUNDC3B, TRMT13, ASPHD2, ELL2, NBEA, DTNBP1, SLITRK4, IRAG1, RBMS3, CDC50A, PGM2L1, PAX6, BOC, SCAI, RAB9B, GBP1, NPL, NXPH1, IFNGR1,
C1QC, VPS13A, ARHGAP18, DIPK2A, JPH3, CRB1, COL27A1, SLC2A13, CCDC34, TESPA1, TUSC3, ST8SIA3, MTUS1, IRF2BP2, GLRB, LRRC4B, MPC2, ONECUT2, VSTM2A, PLEKHA6, SYT13, MAN2A1, SEMA6B, CDK5RAP2, DYNLRB2,
CMPK2, PLPPR5, NEBL, LMBR1, BCL6, TRPS1, GDAP1, PRDM16, NEDD4L, NGEF, FAR2, MICU3, OSMR, PTPN13, WLS, GABRA1, BCL11A, USP53, RIMS1, NEXMIF, FAXC, ASXL1, LRRN1, QKI, NETO2,
TMEM130, APBA1, LNX1, DDX54, CFLAR, NDRG3, CGNL1, MYO5A, CD109, KCNIP4, SCN2B, FYRD1, JAKMIP1, ETS1, GRIA3, DCC, RPS6KA6, SH3RF2, PCP4L1, SORBS2, SALL1, RBM20, MAP4K4, PPP4R4, CPNE4,
MAML2, UBE2D3, MXRA7, NUDT16, SAV1, SUSD4, DOCK9, CAMK2N1, PRKCB, IGDCC4, GNA13, SLC25A27, SH2D5, CAMK4, ELMOD1, CORO1C
